Gene list: Late Juvenile Adad2 Testis GSE150755 1
Species: Mus musculus
Database: Enrichr library RNAseq Automatic GEO Signatures Mouse
Study: GSE150755
Set type: genes differentially expressed between conditions of a GEO RNA-seq study

Up-regulated or higher (250):
1700006A11Rik 2610005L07Rik 4930521O11Rik 4931400O07Rik 4933406P04Rik 6820431F20Rik Acsl3 Adap1 Agtr1a Alas1 Aldh5a1 Alx1 Ankar Ano10 Anp32b Arfgap2 Arhgap20 Arrdc3 Art1 Asb1 Aspm Atp6v1a Atp6v1d Atxn1l Atxn7l3b
Aurkc BC049730 Bcl2l1 Birc2 Brca2 Btbd35f11 Btbd35f17 Btbd35f21 Btbd35f22 Btbd35f23 Btbd35f24 Btbd35f25 Btbd35f28 Btbd35f3 C1rb Cacna1i Cacna2d2 Calm2 Capn11 Capza1 Ccdc92 Ccny Cdc42ep3 Cdc50c Cdkn2c
Cebpz Cep120 Cfap54 Cnot1 Cnst Cntrl Cog4 Cox7a2l Cwc15 Cyct D1Pas1 Dgat1 Dnajb11 Dnajc27 Drc1 Dvl1 Echdc1 Eif2b1 Eif2b5 Eif4ebp2 Emx2 Epha10 Fam114a2 Farsb Fbxw5
Flacc1 Fth1 Gfi1 Gm10232 Gm10251 Gm10557 Gm12904 Gm15229 Gm16167 Gm17187 Gm18609 Gm20795 Gm20809 Gm20823 Gm20864 Gm21092 Gm21118 Gm21769 Gm21977 Gm21985 Gm28819 Gm29410 Gm29474 Gm3029 Gm3486
Gm5622 Gm5624 Gm5878 Gm5925 Gm6185 Gm6501 Gm8020 Gm8126 Gm9 Gm9903 Gmcl1 GMCL1L Gnl2 Golga1 Golga2 Golga3 Gpn3 Gps1 Gpsm2 Grb10 Grtp1 H2ab3 Henmt1 Hepacam2 Idh1
Ift140 Ift46 Ift70a2 Il1a Inhca Ino80c Inpp5a Kcnj9 Kctd7 Khdrbs3 Lrrc59 Lrrc61 Lypd11 Map2k5 Map7d3 Mdh1b Mgat5 Mgll Mief1 Atr Morn4 Mospd1 Mroh8 Mrpl24 Mrpl37
mt-Nd3 Mtmr2 Naa11 Nap1l1 Ncapg Neb Nek2 Nkiras2 Nlrp4f Nr2c2 Ovol2 Pard6g Pbk Pcdhb11 PIH1D3 Pik3cd Pom121l2 Pop4 Pou2f2 Pou5f2 Ppfia1 Ppp1r1c Prelid1 Prok2 Psma8
Ptchd3 Ranbp6 Rbmyf5 Rhox3a2 RP23-324B16.3 Rpl10a-ps1 Rpl14-ps1 Rps27rt Rsph1 Rsph3a Rtn4 Sall3 Samd7 Samm50 Scfd1 Selenos Sfmbt2 Sgo2a Sh2d7 Sirt2 Skap2 Slc39a8 Smc4 Smpdl3a Smtnl1
Speer1b Speer1g Stambp Star Stau1 Taf1b Taf7l2 Tbl2 Tchp Tcp10a Tcp10b Tdrd1 Tex101 Tex261 Tktl2 Tmed10 Tmem106c Topors Treml6 Trip12 Trmt1 Tspyl4 Ttk Ttc34 Ttc9
Tub Tyk2 Ubap1 Ube2dnl2 Ufl1 Ufsp2 Unc119b Uqcrc2 Urgcp Vamp5 Virma Vmn1r4 Wdfy3 Wwc2 Zfa-ps Zfp286 Zfp318 Zfp382 Zfp473 Zfp644 Zfp788 Zfp850 Zfp91 Zfp994 Zkscan6

Down-regulated or lower (250):
Catsper4, Cacul1, 4931429L15Rik, Ccdc70, Iqcf1, Apobec4, Dync2i2, Rmnd1, Cimip3, Pctp, Rbms1, Spata25, Pex5l, Kif17, Ccer1, Spaca1, Tmco2, Fat3, Tsc22d4, Tsks, Kcnk5, Lrrd1, Atp10a, Fer1l5, Tmem210,
Krt88, Sox5, Gm13857, Saxo1, Bco1, Gm17611, Gpat3, Tmem144, Galntl5, Tex48, Rec8, 4933402J07Rik, Odf1, Lyzl4, Vamp3, Arhgap19, Fscb, Fam170b, Med16, Znrf4, Fras1, Ccdc81, Spata31f3, Acsbg2, Mical2,
Tssk5, Best1, Fhl5, Tssk2, Lelp1, Tektip1, Sh3rf2, Tmem81, H2bl1, Tppp2, 4930407I10Rik, Dgkh, Sqor, Acsbg3, Spata21, Lrrc52, Tmem247, Zdhhc19, Ttll10, Atl3, Smco4, Spam1, Iqcm, Dcst1, Nek4,
Akap1, Actrt2, Tapbp, Prdx2-ps1, Wdr64, Polr3c, Zdhhc11, Oxct2a, Chn2, Gpd2, 1700013D24Rik, Acot10, Igsf9, Osbpl10, Pttg1ip2, Adgrf3, Sgf29, Tuba4a, Il31, Ccdc63, Cby2, Prss52, 1700020L24Rik, Atp1a4, Prss55,
Akap19, Lyzl1, Banf2, RP24-445L16.4, Pp2d1, Tssk4, Tbc1d21, Efcab12, Gzmn, Spem2, Tmem191, Ttll9, Rbmyf7, Cimap1a, Rnf148, Adam29, Smim23, Fam229a, Ciao2a, Fam81b, Adam39, Fbxl13, Fam135b, Ccdc27, Aif1,
Garin5a, Rbm43, Atp8a2, Gm7556, Spmip10, Ubqln3, Gm14147, Gm4875, Cpa5, BC049702, Hyal5, Fam243, Ccdc91, 4930579F01Rik, Efcab15, Tubb4b-ps1, Hecw1, A1cf, 4930448K20Rik, Aldoart1, Flnb, Tmem270, Prm2, Tex35, Col22a1,
Cfap96, Txndc2, Plcz1, Gsg1, Cdyl, Mroh9, Plekha8, Tox4, Adsl, BB014433, DUSP13, Isg20l2, Smok2b, Pla2g10, Tex26, Tmigd3, Izumo1, Spata6l, Prc1, Iqcf4, Hmgb1-rs17, Ttll1, Rpl17-ps8, Slc25a41, Csnk2a2ip,
Chl1, Trim9, Pdzk1ip1, Adam24, Calr3, Spag6, Ccdc188, Spmap2, Pmfbp1, Hdac11, 4930596D02Rik, Adad2, Cct8l1, Camk4, Spata46, Aldoart2, Tssk1, Lmntd2, Kctd16, Spaca3, Cdc14a, Hspa1l, Ccdc33, Ankrd53, Dnajb8,
Adam34, Slc35g3, Adam4, Vwa3a, Ccdc187, Luzp1, Stpg1, St8sia3, Pknox2, Tbata, Tekt4, Bri3, Grip1, Cldnd2, Churc1, Drc11, Dnaja4, Acrv1, Prr22, Slc6a6, Ifi209, Tln2, Vmn2r7, Irgc, Dpysl3,
Ank2, Dsg1a, Tekt5, Dnah3, Slc22a14, Catsper1, Allc, Ropn1, 4921509C19Rik, Cfap300, Mex3d, Tbc1d9, Tmc5, Iqcf3, Stc1, Spatc1l, Rassf9, Gm382, Rangap1, Eno1b, Ace3, Trim17, Morn3, Lpcat2b, 2610318N02Rik
